Gene set: GSE96598 1 V 2 IFETROBAN MOUSE
Species: Mus musculus
Database: Enrichr library RummaGEO DrugPerturbations 2025
Study: GSE96598
Set type: genes differentially expressed after treatment with a drug or compound
Resource: https://rummageo.com/

Up-regulated or higher (17):
- Adipoq (adiponectin, C1Q and collagen domain containing)
- Ankrd1 (ankyrin repeat domain 1)
- Btk (Bruton agammaglobulinemia tyrosine kinase)
- Ccn2 (cellular communication network factor 2)
- Crabp2 (cellular retinoic acid binding protein II)
- Ctss (cathepsin S)
- Cyth4 (cytohesin 4)
- Fcrl2 (Fc receptor like 2)
- Fgl2 (fibrinogen-like protein 2)
- Krt80 (keratin 80)
- Lox (lysyl oxidase)
- Loxl1 (lysyl oxidase-like 1)
- Mvp (major vault protein)
- Nfam1 (Nfat activating molecule with ITAM motif 1)
- Pld4 (phospholipase D family member 4)
- Runx3 (runt related transcription factor 3)
- Sh3bp2 (SH3-domain binding protein 2)
